# MRPL15

Organism: Homo sapiens
Source: Enrichr library LINCS L1000 CRISPR KO Consensus Sigs
Set type: genes differentially expressed after knockdown, knockout, mutation or overexpression of the named gene
Resource: https://maayanlab.cloud/sigcom-lincs/#/Download

Up-regulated or higher (247):
ABCA8, ABCC3, ABHD2, ACSL5, ADCY1, AGR2, AGRN, AGTR1, AHNAK2, AKR1C1, AKR1C2, AKR1C3, ALDH3B1, ALOX5, AMIGO2, AMOTL2, ANGPTL2, AOC1, APOD, AQP1, AQP3, ARHGAP29, ARPC4, ASS1, ATF3,
ATP2B1, ATP5F1D, BIN1, C3, CADM1, CASP10, CCND3, CD4, CDH6, CDKN1A, CDR2L, CEACAM5, CEMIP, CFB, CHAC1, CHGB, CHL1, CILP, CLDN3, CLIC5, CLIP2, CLTB, COL18A1, COL9A2, COX5A,
CRISPLD2, CRYAB, CTSD, CXCL1, CXCL12, CXCL14, CYBA, CYFIP2, DACH1, DCN, DDAH1, DKK1, DKK3, DLC1, DNAJB2, DNAJC12, DPEP1, DPP4, ECM1, EHD1, ELF3, ELOVL1, EPB41L1, EPHA2, EPS8,
EPS8L2, FARP1, FASN, FBLN5, FBP1, FILIP1L, FLRT3, GAREM1, GDF15, GLDC, GNAS, GNG5, GPC1, GPRC5A, GSTM3, HBD, HIP1R, HMGA1, HS2ST1, HSF1, HSPA1A, HSPA6, HTRA1, ICA1, ICAM2,
IFI44, IFI44L, IFI6, IFIT1, IFIT3, IGF1R, IGFBP3, IGFBP5, INAVA, IRF7, ISG15, KANK1, KAZN, KCNJ15, KCNJ16, KCNQ1, KLF4, KRT7, LAMA5, LAMB1, LAMC1, LAMP5, LAT2, LCN2, LGALS3BP,
LIMCH1, LPL, LSM5, LY6E, MAN1C1, MAP7, MAP7D1, MAST4, MGLL, MISP, MKNK2, MSLN, MSRB1, MT1E, MT1F, MT1H, MT1HL1, MVP, MX1, MX2, MXRA5, MYH11, NEBL, NEDD9, NEU1,
NID1, NPY1R, OAS1, OAS2, OAS3, OLFML3, ORAI3, OSBPL10, OXA1L, OXTR, P4HTM, PABPC4, PAMR1, PCOLCE, PCSK1N, PDGFRA, PDZK1IP1, PELI1, PF4, PFKFB3, PKM, PLAAT3, PLIN2, PLK2, PLLP,
PLXNB2, POLR2E, PPDPF, PRKCD, PROM1, PRUNE2, PXDC1, QPRT, RBP4, RBPMS, REG1A, RFTN1, RHBDF1, RNASET2, RND3, RRAGA, RTN2, SASH1, SCG3, SCNN1A, SEL1L3, SELPLG, SEMA3B, SEMA5A, SEZ6L2,
SFXN3, SLC34A2, SLC39A4, SLC52A2, SMAD3, SMC1A, SOX9, SP110, SPOCK1, SPRED2, SRPX, SSBP2, STS, TCIM, TESC, TFPI2, TGFBI, TGFBR3, THBS4, TICAM1, TIMP4, TKT, TLE5, TM4SF1, TM9SF3,
TNFRSF10B, TNFRSF11B, TNFSF13, TNIP1, TOB1, TPCN1, TPPP3, TRIM8, TRIP6, TSC22D2, TSPAN4, TTC39A, TUBA4A, TUBB2B, WFDC1, WFS1, WWC1, ZIC1, ZMAT3, ZNF160, ZNF91, ZYX

Down-regulated or lower (246):
CEP55, NCAPD3, ANXA1, BCHE, MED21, DYNLT1, CSTA, TMA16, FBXO11, NDUFS4, EXOC5, KIF20A, CCNB1, ATAD2, DSP, GLOD4, SRSF1, TMEM106C, MED17, GRB14, NUSAP1, POSTN, RAB38, DUSP11, THAP12,
TMEM45A, ALG6, RDX, DBF4, SMC4, NMT2, CD99, DRC9, BRIX1, BEX1, NCK1, ILF2, RAB28, SINHCAF, SPRR3, ACYP1, IFI16, MGST3, ITPR1, CYP2C8, SUB1, PBK, GSTA1, SLC26A2, HSPA14,
UGT2B17, IFNGR1, GZMB, ADA, NKG7, SMAD5, STEAP1, NDN, HHEX, SMC2, RNF130, ADAMDEC1, PPP4R3A, CDKN3, CHST11, OIP5, SORL1, SRSF6, APMAP, CLDND1, IPO5, ANXA2, TSPAN5, S100A7, KMO,
CKS1B, NHERF1, CPOX, ORM1, ENO2, HPR, FAM169A, PGAP1, GTF2A2, NDP, POU4F1, SELENOT, RAD51AP1, CANX, TMEM267, CYP2E1, RFC5, CHN1, LIMA1, ALDH9A1, PSMD10, ZNF184, SAP30, KRT13, SLC16A1,
DAZAP2, HDHD5, S100A8, MMP12, NEK2, ALDH5A1, POLR3G, ANKRD49, TAF9B, PANK3, DHRS2, S100A9, SERPINB4, GMCL1, CCNA2, GSAP, PRKCB, DCK, NNT, SPRR1B, GABARAPL2, GINS1, ENC1, VRK1, GOLM1,
CTNNAL1, SI, POLE2, RNF14, SACS, LYST, CD40, RBM7, MPZL2, TUSC3, EIF1AY, PRC1, RBX1, LTA4H, APOBEC3G, CDCA4, DMD, DLGAP5, MAPK1, HACD3, KRT6A, SELENOP, TMOD3, CSTB, FBXO5,
SDHAF3, ITGB3BP, PSIP1, SLC30A10, IMPA1, CD34, SNAPC1, GZMH, GZMA, LY6D, HSPA4L, CAV1, CD59, GPATCH8, CETN2, CAV2, TCTA, MMP9, SPINK5, PTGER4, IL27RA, CCL18, TOMM22, IL7, RANBP1,
ALDH1A1, ELANE, SERINC5, CLCA4, KRT15, NR5A2, ME2, PDSS1, ABCG2, PAQR3, CD69, TIA1, KIF23, GGH, MMP1, KIF18A, CHI3L1, TPD52, LTF, PAGE4, FABP7, CDK1, MAGEA4, UAP1, ATG5,
CXCL13, FIS1, TRPC1, PI3, RRM2, RIDA, AGPAT5, AHNAK, RADX, ETNK1, TMEM255A, RACGAP1, RESF1, ARPC5, PKP2, SERPINB3, TMPO, PTER, DNAJC9, SAXO6, PAFAH1B1, IQGAP2, CNN3, SERPINB9, KRT14,
ADH1C, SH3BGRL, ANO1, HPGD, PAPSS1, BTG3, TIPIN, TSPAN6, AKAP8, LMO4, TTN, RHOA, COMMD10, KRT5, CHEK1, KIFAP3, CLCA2, MAD2L1, TMEM14A, IL1R2, PTGES3
